Set: MGS186 Murine quad v tibialis anterior PMID 16288871
Species: Mus musculus
Database: Enrichr library SysMyo Muscle Gene Sets
Study: PMID:16288871
Set type: genes differentially expressed in disease samples or models against controls
Resource: http://sys-myo.rhcloud.com/

Down-regulated or lower (12):
- Cdo1 (cysteine dioxygenase 1, cytosolic)
- Ces1d (carboxylesterase 1D)
- Cfd (complement factor D)
- Cidea (cell death-inducing DNA fragmentation factor, alpha subunit-like effector A)
- Cyp2e1 (cytochrome P450, family 2, subfamily e, polypeptide 1)
- Fbxo32 (F-box protein 32)
- Mmd (monocyte to macrophage differentiation-associated)
- Mup3 (major urinary protein 3)
- Mup5 (major urinary protein 5)
- Pck1 (phosphoenolpyruvate carboxykinase 1, cytosolic)
- Mup1 (major urinary protein 1)
- Ucp1 (uncoupling protein 1 (mitochondrial, proton carrier))
